Gene list: Eye Mrna-Seq Normalisation Microglial GSE138247 1
Species: Mus musculus
Database: Enrichr library RNAseq Automatic GEO Signatures Mouse
Study: GSE138247
Set type: genes differentially expressed between conditions of a GEO RNA-seq study

Up-regulated or higher (250):
1810055G02Rik Acod1 Acp5 AI607873 Aldh18a1 Alkbh1 Apobec3 Arl5c Art3 B4galt5 Batf BC035044 Bcl2a1a Bcl2a1b Bcl2a1d Bcl3 Bmp1 Btf3 Btg3 Bzw1 C3ar1 C5ar1 C9orf72 Ca13 Ccdc86
Ccl12 Ccl2 Ccl22 Ccl3 Ccl4 Ccl5 Ccl7 Ccnd2 Ccr7 Cct5 Cct8 Cd244a Cd274 Cd300lf Cd44 Cd52 Cd63 Cd69 Cd72 Cd86 Cdkn1a Cebpb Cfl1 Ch25h Clec2d
Clec4e Cnbp Coxfa4l3 Cp Cxcl10 Cxcl11 Cxcl16 Cxcl9 Cybb Ddx21 Ddx39a Dennd2b Dis3 Dusp2 Ebi3 Eci2 Edn1 Eed Eef1g Ehd1 Eif1a Eif1ad Eif2s1 Eif3a Eif4a1
Eif5 Ell2 Elp5 Etf1 Exoc3l4 Fpr2 Fth1 Ftsj3 Fyb1 Gadd45b Gbp2 Gbp3 Gbp6 Gla Gm12250 Gm29094 Gm5616 Gm7536 Gnl3 Gpr18 Gpr31b Gpr84 Gtpbp4 H2-K1 H2-Q5
H2-Q6 H2-Q7 Hcar2 Hck Herpud1 Hivep2 Hnrnpa1 Hnrnpab Hnrnpk Cpd Hspa5 Id2 Ifi205 Ifi206 Ifi211 Ifi30 Ifit1 Ifit3 Ifitm2 Ifitm3 Ifitm7 Igfbp6 Igsf6 Ikbke Il15ra
Il18bp Il1a Il1rn Il2rg Il4i1 Impdh2 Irak3 Irf7 Isg15 Isg20 Itga5 Itgal Jak2 Kif2c Kmt5a Lcn2 Lilrb4a Lilrb4b Tgs1 Litaf Lrrc25 Ly6i M6pr Mak16 Map3k8
Marcksl1 Mcemp1 Mcm4 Mdh2 Milr1 Mmp14 Mrpl52 Mrps18b Mx2 Myo1e Ncf4 Nfkbia Nhp2 Nifk Nip7 Nolc1 Nop56 Nop58 Nucleolin Nup54 Nupr1 Oasl1 Peli1 Pfn1 Pgs1
Plaur Plek Prdx5 Prpf38a Psmc1 Psme1 Psme2 Ptger4 Ptges Pvr Pwp1 Rack1 Rars1 Rbm3 Rbpj Rhbdf2 Rpl13 Rpl14 Rpl15 Rpl17 Rpl27a Rplp0 Rps15a Rps18 Rps19
Rpsa Rrp15 Rrs1 Rsad2 Rtp4 Sar1a Sdad1 Serp1 Slamf7 Slc15a3 Slc25a5 Slc31a1 Slc35b1 Slc39a14 Slc3a2 Slfn2 Smim3 Snrnp40 Snu13 Sod2 Sp140 Srfbp1 Srgn Srsf7 Szrd1
Taf1d Tank Tcp1 Tgif1 Tlr2 Tma16 Tnf Tnfaip8 Tnfrsf12a Tnip1 Lcp1 Tpm4 Traf1 Trex1 Tspo Tsr1 Ube2d3 Ube2f Ube2l3 Utp18 Uxt Vcam1 Wdr43 Zbp1 Zfp850

Down-regulated or lower (250):
5330438D12Rik, 9930111J21Rik2, Abca9, Abcb4, Abcc3, Abhd6, Abl1, AC149090.1, Acox3, Acss1, Adam10, Adrb1, Adrb2, Agmo, Alox5ap, Amz1, Ankrd44, Arhgap12, Arhgap17, Arhgap45, Arhgap5, Arsb, Arvcf, Asph, Atosa,
Atp8a2, B130006D01Rik, Bbs9, Bicral, Bmf, Bmyc, Bnip3l, C5ar2, Cables1, Camsap1, Capn3, Cask, Cbfa2t3, Ccl6, Ccng2, Cebpa, Cep170, Cep68, Cfh, Clasp2, Clip1, Col27a1, Commd8, Crebrf, Csf1r,
Ctc1, Cttnbp2nl, Cysltr1, Ddx17, Dennd2c, Dhrs3, Dip2b, Dusp6, Dusp7, Eeig2, Ep300, Ets1, Etv5, Evl, Fam193b, Fbxl20, Fcho2, Fgd4, Fli1, Fmo1, Fmo5, Fnbp1, Frmd4a, Gab1, Gal3st2b,
Gal3st4, Garnl3, Gcnt1, Gdpd3, Gfm2, Ggt5, Git2, Gm10384, Gm13369, Gm17132, Gm2237, Gm3488, Gm3667, Gm7285, Gm8093, GM9864, Golm1, Gpr155, Gpr34, H2bc6, Heatr5a, Herc2, Hexb, Hhex, Hp1bp3,
Hpgd, Hspb3, Iffo1, Ifngr1, Ift80, Ighm, Ikzf1, Il1rl2, Il6ra, Il7r, Inka1, Ints6l, Invs, Irs2, Itga6, Itpr2, Ivns1abp, Kdm3b, Kitl, Klhl24, Kmt2c, Lifr, Lmo2, Lpin1, Lrba,
Lrrc8d, Ltc4s, Lyl1, Maf, Mafb, Magi3, Man1a2, Man2b1, Mapk14, Mblac1, Mbnl1, Med12l, Mef2a, Mertk, Mindy2, Mtss1, Mycbp2, Nav3, Ncoa2, Nfatc1, Nipal3, Nr3c1, Nrip1, Nudt4, Numb,
Ogt, Osbpl11, Otud1, Otulinl, Oxr1, P2ry12, P2ry13, Pag1, Parp1, Pde3b, Phf14, Pkib, Plcg1, Plcl2, Plxdc2, Pmepa1, Ppfia4, Ppp1r9a, Ptchd1, Ptpra, Ptpre, Pwwp2a, Qtgal, Ramp1, Rasa3,
Rasal3, Rasgrp3, Rb1cc1, Rdh14, Rere, Rgs10, Rgs2, Rhob, Rhobtb1, Rnase4, Rnase6, Rnf144b, Rsrp1, Sall1, Sall2, Sall3, Selenop, Serinc3, Sfi1, Sgip1, Sik2, Sirpa, Skida1, Slc12a2, Slc29a3,
Slc2a5, Slc35e3, Slc36a1, Slc40a1, Slco2b1, Sncaip, Snx29, Snx30, Sox4, Sp110-ps2, Ssh2, St6gal1, St8sia4, Stard9, Stat5b, Stk10, Stx2, Sult1a1, Tanc2, Tcim, Tent5c, Tfdp2, Tgfbr1, Thap3, Thrsp,
Tia1, Tln2, Tmcc1, Tmem135, Tmem229b, Tmem273, Tnrc6b, Tppp, Traf3ip3, Trem2, Tsc22d3, Tspan18, Tubgcp5, Ulk2, Vsig10, Vsir, Wdr31, Ywhah, Zfp36l2, Zfp638, Zfp697, Zfp710, Zfp810, Zfp950, Zkscan3
